Gene list: amrinone-4488
Species: Homo sapiens
Database: Harmonizome dataset CMAP Signatures of Differentially Expressed Genes for Small Molecules
Set type: small molecule perturbation
Association: gene-small molecule associations by differential expression of gene following small molecule perturbation
Measurement: gene expression by microarray

Increased expression (99):
AAMDC, ABCG2, ADH1A, ANGEL2, ANKLE2, ARHGAP44, ARID4B, ATP8A1, ATXN7L1, BAAT, BGN, BMP10, BTG2, CDKN1C, CEACAM4, CEP41, CHRNB2, CLEC4E, CNGA1, COL9A3, COPG2IT1, CROCC, CYP4F12, DMXL2, DTX3,
E2F5, ECE1, ELOVL2, EPS15L1, ESRRG, FCER1G, FFAR3, FGFR4, FOXO4, FZD10, GPR68, GRIP2, HBE1, HFE, HGF, HLA-DQB1, HS3ST1, HUWE1, IBSP, IKZF1, IQCC, ITGA7, JAK3, KCNAB1, KHK,
KLHL22, KRTAP2-4, LRP2, LRRTM2, MADCAM1, MEAK7, MFGE8, MLANA, MMP14, MMP25, MS4A1, MVD, MYL10, NEBL, NIPAL2, NPR2, NRF1, NSUN6, OLFM1, PDE4DIP, PIK3R3, PLA2G2A, PLA2G3, PPIAL4A, PTCH1,
PTPRH, RALGPS1, RUNX1, SH2B1, SH3BP2, SHOX2, SMAD5, SOCS3, SPSB3, SYMPK, TAT, TCP11L1, TDRD1, TFAP2C, TIMM8A, TRIL, TRIM3, UBE3A, UGT2B17, UNC13A, ZBTB17, ZKSCAN8, ZNF3, ZNF362

Decreased expression (98):
PCDHGB5 PARP6 ZNF778 ZNF230 ERN2 GTF2A1 H2AC11 CDK3 SYT17 XRCC2 CORO1A ADGRB2 HOOK1 AADAC MICAL1 ATG16L1 RFWD3 HLX CTDNEP1 LIMS2 NPIPB15 TRMT2B SMR3A ZW10 KCNS1
KIAA0513 GLS2 CCDC9 CD101 PRB3 ENTPD7 DGKE HLA-DMA MTMR6 GTF3C5 KMT5A BIRC3 MATCAP2 PPP1R13B ZNF573 LINC00339 ABCA7 ZNF667 CREB5 RAB5B INPP5A CCL27 DDX60 TMSB15A H2BC11
TEP1 RNPEPL1 ANXA2P1 WDR76 ABTB2 RNF126P1 DOC2A PPP2R3B CEBPA VEZT MACF1 DMTN GRB7 MYH15 CD70 H1-3 FCGR2A APLP1 CISH HIRA ISYNA1 P2RY6 ATP8B1 TSPAN12 PDE12
POLL HOXC5 PRKAR2B GTF2H3 BTC PLEKHO1 ZNF652 MRPL44 YY2 WDR4 HDAC7 LINC00260 SRD5A3 CHST2 SH3TC1 SLC9A5 ELP6 SETBP1 LYL1 APBB1 ARMCX4 LIN7B FAAP24
